Gene list: Malt1 Efficacious Ibrutinib-Resistant Lymphocytic GSE98206 1
Species: Homo sapiens
Database: Enrichr library RNAseq Automatic GEO Signatures Human
Study: GSE98206
Set type: genes differentially expressed between conditions of a GEO RNA-seq study

Up-regulated or higher (250):
ABCB6, ABHD4, AC002398.9, AC004985.12, AC012358.4, ACOT7, ADI1, AHSA1, AHSA2P, AKAP17A, AKAP8L, AP000769.1, ARL6IP1, ARL8B, ARRDC3, ARSK, ATP2A2, ATP2C1, ATP6V0B, ATP6V1D, BCO2, BEND5, BLCAP, BLOC1S3, BRD2,
BRF2, BSDC1, BTBD8, BTD, C19orf48P, CACYBP, CALR, CANX, CCDC117, CCDC28A, CCDC28A-AS1, CCNG1, CDK2AP2, CDKN2AIP, CENPO, CFAP184, CH17-258A22.4, CHORDC1, CISD2, CNOT3, COMMD5, COMMD9, CREBZF, CRELD1, CRIPT,
CRLF1, CTC-435M10.3, CTD-2021K4.1, DCLRE1B, DDIT3, DEDD2, DHPS, DNAJB1, DNAJB4, DNAJB9, DOCK3, DOLPP1, DPAGT1, DPH7, E2F6, EFCAB11, EIF1AD, EPB41, ERI1, FAM156A, FBXL20, FBXL22, FERP1, FKBP4, FKBPL,
FTL, FXR1, G6PC3, GCLM, GCNT7, GJA9, GLYAT, GSR, H1-2, H2AC11, H2AC17, H2AC6, H2AZ1, H2BC12L, H2BC21, H3C13, HACL2, HAUS3, HMGN2, HP, HSP90AA1, HSP90AB1, HSP90B1, HSPA1A, HSPA1B,
HSPA5, HSPH1, HTATIP2, HUS1, IDE, IFT20, IFT46, IL17RC, ILRUN, IMPDH2, INO80B-WBP1, ISCA1, ITGB5, KANSL1L, KCTD7, KEAP1, KLHL21, LAMP2, LIN37, LLNLF-176F2.1, LUC7L3, MACO1, MANF, MAP1A, MLEC,
MMP23B, MORF4L2, MRPL18, MRPS6, MST1, MTCO3P12, MTFR2, MTRNR2L1, MTRNR2L11, MTRNR2L12, MTRNR2L6, MTRNR2L8, NEK5, NEU1, NNAT, NQO1, NSFL1C, NUDT9, NUS1, NUSAP1, OCLM, OSER1, PALM2AKAP2, PCNP, PDIA4,
PGRMC2, PIGC, PITHD1, PLA2G6, PNN, PPP1R3E, PRDX1, PRPF38A, PRPF39, PSMD9, PTGR3, RAB9A, RABIF, RAD18, RASAL2, RBM14, RBM39, RCBTB1, RGMA, RIT1, RNASEH2C, RNF26, RP11-124L9.1, RP11-134F2.8, RP11-23J9.7,
RP11-383G6.4, RP11-467L13.5, RP13-685P2.7, RP3-382I10.7, RP4-730K3.3, RPL21P75, RPL7P1, RPLP0P6, RPN1, RRP1, RSRP1, SACK1A, SARAF, SCAMP3, SCP2, SERINC3, SERINC5, SH3BP5L, SLC18A2, SLC30A6, SLC35A1, SLC35B1, SLC39A7, SMG1P6, SNAPC3,
SOD1, SORBS1, SOX13, SPEG, SPIN2A, SRXN1, STIP1, STX3, SULT1A4, SYF2, TALDO1, TIGD7, TM9SF1, TM9SF3, TMC5, TMED10, TMEM101, TMEM143, TMEM255A, TMEM38B, TMEM50B, TMX2, TOR2A, TRAM1, TRMT2B,
TUBB4B, TXN, TXNRD1, TYSND1, UBB, UBC, UBXN2B, UHRF2, VN1R82P, VPS50, YWHAQP5, ZDHHC20, ZDHHC23, ZMPSTE24, ZNF165, ZNF263, ZNF345, ZNF441, ZNF442, ZNF530, ZNF576, ZNF668, ZNF736, ZNF844, ZRSR2P1

Down-regulated or lower (250):
ABCD1, ABCD2, AC018755.16, AC018755.18, AC064836.3, AC213203.1, ACADS, ACKR2, ACP3, ACTG1, ADAP2, AKR7A2, AL513122.1, AL513122.2, ALAS1, ALDOC, ANKRD28, AP1B1, ARHGAP45, ASB2, ASTL, ATG2A, ATP10A, ATP8B2, BCL11A,
BCL3, BID, BIN2, BLOC1S5-TXNDC5, BMP8B, BRWD3, BTNL10P, C3orf18, CA11, CALHM1, CARM1, CCDC106, CCDC162P, CCL4, CCR2, CD1D, CD79A, CDH23, CHRNA9, CHURC1-FNTB, CISD3, CKLF, CLEC10A, CLNK, CNTNAP1,
COL1A2, CORO7, CRYZP1, CTB-133G6.1, CTB-60B18.10, CTC-432M15.3, CTDSP1, CTSZ, CTTNBP2NL, CYB5A, DBNDD2, DENND11, DENND6B, DGKG, DMRTC1B, DOK3, DTX1, DTX4, DUSP2, EBI3, EEF1DP4, EGR1, EGR3, EHBP1L1, EID3,
EPN1, FAM89B, FASLG, FASN, FBXO2, FBXO41, FCGR2C, FCRL1, FCRL5, FGR, FKBP10, FLOT1, FYCO1, GLIPR2, GLYATL2, GNAZ, GNG2, GPT2, GRK6, GRN, GUSBP3, GZMB, HASPIN, HDAC10, HDAC7,
HELZ2, HNF1B, HSPA7, ID2, IER2, IGHD, IL32, IMPDH1, INPP5D, IPO4, ITGB2, ITPR1, JUNB, KCNA3, KIAA0930, KIF21B, KLHL22, KLHL26, LANCL2, LDHA, LIG3, LILRB1, LMO2, LPAR6, MAMSTR,
MAPK13, MAPKAPK2, MATN2, MCRIP2, MEF2B, MEF2C, MEN1, MEP1B, MROH1, MTCL2, MTHFD1L, MYLK, MYO1C, MYO1E, MYOF, MYT1, NEBL, NEDD9, NMUR1, NR4A1, OSM, P2RX5, P3H4, PARVB, PAX5,
PDCD1, PDCL3P5, PDLIM2, PER2, PHKB, PIANP, PIK3CG, PIP5K1B, PLCB3, PLEKHH1, PLK3, PPP1R10, PPP1R3F, PPP1R9B, PPT2, PRDM15, PRKCD, PRMT2IP, PRR29, PRR7, PRSS40A, PTPRC, PYCARD, QSER1, RAB11FIP1,
RAB39B, RARA, RASSF2, RBMX, RGS19, RHBDF2, RNASE4, RP11-235E17.2, RP11-30L15.4, RP11-574F21.3, RP11-598P20.5, RP11-949J7.8, RPL31P11, RPS6KA4, RTN1, RUNX3, S100A10, SAMD10, SEMA7A, SEPTIN8, SEPTIN9, SERPINH1, SH2B2, SH2D2A, SH2D3A,
SH2D7, SH3BP1, SIDT1, SIGLEC1, SIGLEC10, SIGLEC5, SIPA1, SLC37A2, SLC39A1, SLC68A1, SLC7A5, SLC8A1, SMS, SOBP, SPATS2L, SPIB, SPTSSA, STAT5A, STK31, STRIP2, SUSD2, SYNGR3, TAS2R15P, TECPR2, TFRC,
TK1, TLR4, TMC6, TMC8, TMEM64, TNFRSF8, TRBJ2-5, TRIB1, TSPAN17, TSPO, UPK3A, VASP, VAV1, VCL, VPREB3, WNT6, ZDHHC18, ZFHX2, ZFPM1, ZFR, ZNF385C, ZNF512B, ZNF791, ZNF821, ZNF827
